Gene list: Comprehensive Vitro Insulin Resistance GSE35724 2
Species: Mus musculus
Database: Enrichr library RNAseq Automatic GEO Signatures Mouse
Study: GSE35724
Set type: genes differentially expressed between conditions of a GEO RNA-seq study

Up-regulated or higher (249):
Cst3, Fgf2, Hacd3, Itm2b, Bgn, Depp1, Ctsa, Gm2223, Cd9, H3f3b, S100a6, Ext1, Desi1, App, Cyb5a, Nenf, Aox3, Gm12696, Slc22a4, Rassf3, Leprotl1, Plin2, Klf6, Ccdc59, Hdac8,
Tgfbi, Gsn, B2m, Slc43a3, Msmo1, Plgrkt, Actg1, Cdipt, Hmgb1, Sri, Eif4ebp2, Rdh11, Ssrp1, Sesn1, Hsd17b11, Slc48a1, Fibp, H3f3a, Gpx1, Egr2, Hsp90ab1, Ust, Sqor, Tprg1l, Ebpl,
Pdia3, Rpl22, Fads2, Ldlrad3, Il11ra2, Klhl5, Peg10, Pik3ip1, Hmox1, Hnrnpr, Rpl30, Bzw2, Plpp1, Arrdc3, Txnip, Yipf2, Cd164, Rps27rt, Tns4, Sncg, Srxn1, Cd72, Apobec1, Afap1l2, Stom,
Npc2, Tspan17, Cald1, Fads1, Rps27a-ps3, Gchfr, Cldn15, Tnip1, Pltp, Inhbb, Lgals3bp, Pea15a, Cetn2, Tsc22d1, Elovl1, Mgp, Gm14419, Retn, Rpl10a-ps1, Hmgcs2, P4hb, Selenok, Tmsb4x, Sparcl1, Mrpl33,
Iscu, Acss2, Spp1, Orm3, Camk2a, Ssbp2, Hsd3b7, Nicol1, Hnrnpc, Bclaf1, Lpcat3, Mmp2, Wdr1, Polr2g, Tsc22d3, Gmds, Itga5, Smim7, Camk1d, Shc1, Tra2b, Dusp9, Mkrn1, Manf, Mknk2,
Psap, H2-K1, Rpn1, Stimate, Poglut1, Pdk4, Tnfsf12, Gm15459, Tmem140, Ifnar2, Septin9, Dhcr7, Pcyt2, Gstm2, Rhoj, Tspan3, Ang5, Ogfod1, Fth1, Ptp4a1, Cyp2f2, Rpl21, Nedd9, St3gal2, Got2,
Ephx1, Nsa2, Jagn1, Arsb, Ugt1a7c, Rpl17, Actb, Gm15501, Dusp5, Scara5, Aldh1l2, Matn2, Zfp960, Chst1, Rin2, Htra3, Idnk, S100a10, Slc6a19, Cpq, H1f0, Acsl5, Scd2, Gm5460, Gm8349,
Ctsl, Tnfrsf1b, Eif3m, Acsl3, Lrpap1, Cd302, Selenow, Pcdhb11, M6pr, Phyh, Sdc2, Lima1, Pon2, Hmgn3, Dpm1, Casp7, Tmed10, Spry4, Rtraf, Pold4, B3galnt1, Rarres2, Egr1, Rpl10-ps3, Gm4202,
Pnp, Fam107a, Gm15500, Acp2, Ptges, Septin8, Pabpc4, Tmbim1, Lrrc27, Hoxd8, Tlcd1, Clic1, Cd63, Il17rc, H2-T10, Tmem254, Tm7sf2, Rras, Aldh1a7, Gpr137b, Xbp1, Agt, Ccpg1, Ptgfr, Insig1,
Hsd11b1, Ctdsp2, Nfya, Trim29, Igfbp4, Hspa5, Emp2, H2-D1, GM42742, Sin3b, Clstn1, Dus2, H2-T23, Ifi27l2a, Glt8d1, Slc29a1, Slc39a11, Fdps, F3, Xdh, Hlcs, Adh1, Pde4b, Ly6e

Down-regulated or lower (250):
1700066M21Rik 2010003K11Rik Aatk Abcb8 Abcc5 Acad11 Acadl Acadm Acadvl Aco2 Acp5 Acta2 Adhfe1 Adrb3 Aifm2 Alas1 Aldh3b2 Ankrd50 Anln Ap5m1 Apex2 Apln Apoc1 Asap2 Asf1b
Atp1a2 Atp5f1a Atp5f1b Atp5mf Atp5mg Atp5po Bahcc1 BC026585 Bmi1 Brca1 C4b Cbx4 Ccl2 Ccnb1 Ccnd1 Cdk2 Cdkl2 Cenpf Cfb Cflar Cgnl1 Ckap2l Clic4 Clpx Cluh
Cnbd2 Coasy Col28a1 Col8a1 Coq7 Cox4i1 Cox5a Cox5b Cox5b-ps Cox6a1 Cox6b1 Cox7b Cox7c Cox7c-ps1 Cox8b Coxfa4 Cpt1b Cth Cul7 Cyc1 Cyrib Ddx17 Decr1 Dip2a Dlat
Dlst Dmtn Dusp1 Dysf Esrra Etfa Etfb Etfdh Fam199x Ffar4 Fgl1 Fh1 Galm Gars1 Gdf5 Gemin4 Gk Gm10053 Cycs Gm13464 GM20671 Gm4459 Gm5616 Gm5627 Gm57858 Gpd1
Gpd2 Gpx8 Gramd1b Guf1 Gys1 H2bc23 Hadha Hadhb Haus3 Hdhd3 Hsd17b8 Hspa9 Idh3a Idh3b Idh3g Ifrd1 Il31ra Immt Itprid2 Jak3 Kif23 Klb Kntc1 Lamb2 Lamb3
Lgals12 Lipa Lmo7 Lpgat1 Ltbp3 Lyzl6 Marchf5 Mb Mcm5 Mcur1 Mdh1 Mdh2 Mfsd12 Mgll Mlec Mlxipl Mmp3 Myo19 Myo1c Nadk2 Nat8l Ndufa5 Ndufa9 Ndufab1 Ndufb2
Ndufb5 Ndufb6 Ndufb8 Ndufb9 Ndufs1 Ndufs2 Ndufv1 Ndufv2 Nfyb Noct Nrg4 Nt5dc2 Obsl1 Pagr1a Pald1 Pard6b Pcdhgc5 Pck1 Pde3b Pdha1 Pdhb Pdhx Pdk1 Phgdh Pimreg
Pkp2 Pmepa1 Ppa1 Ppp1r10 Ppp1r15b Prkar2b Psma1 Psph Ptgr2 Ptpn21 Pygl Pyurf Radil Rasd1 Rassf7 Reep6 Retsat S100a1 Sbk1 Sccpdh Sdha Sdhb Sephs2 Septin11 Sgsm2
Sh3bp4 Slbp Slc11a2 Slc19a1 Slc22a20 Slc25a19 Slc25a3 Slc25a5 Slc36a2 Slc38a2 Slf1 Slit2 Acat2 Srebf1 Steap4 Strip2 Stx1b Sucla2 Suclg1 Syn2 Tacc1 Tars3 Tfrc Thap6 Thsd7a
Tk1 Tlr2 Tmem50b Tmem72 Tmem80 Top2a Top3b Tppp Traf6 Ttl Uqcr10 Uqcr11 Uqcrb Uqcrc1 Uqcrc2 Uqcrfs1 Uqcrq Usp45 Wfdc21 Zc3h4 Zfc3h1 Zfp488 Zfp768 Zfyve27
